Organism: Homo sapiens
Source: Harmonizome dataset LINCS L1000 CMAP Signatures of Differentially Expressed Genes for Small Molecules
Set type: small molecule perturbation
Association: gene-small molecule associations by differential expression of gene following small molecule perturbation
Measurement: gene expression by L1000 assay

Increased expression (82):
1060P11.3, ABHD4, ADGRG2, AKAP13, AQP3, ARHGEF2, ASNS, ATP1B1, ATP6V1D, BPGM, BTG1, CADM1, CAPN2, CDKN1A, CHAC1, COL4A5, CSRP2, CTSL, CXCL13, CYP51A1, DDIT3, DDIT4, DEFA4, DNAJB1, DNAJB9,
DUSP5, ECM1, EPAS1, FBN2, FN1, FOSL1, GADD45A, GEM, GLRX, GPR161, GRB10, GULP1, HBEGF, HMGCS1, HMOX1, HSPA6, IFI27, IGHMBP2, JAG1, JUN, KDM3A, LBH, LCN2, LPIN1, MAP1LC3B,
MFAP2, MICAL2, MXI1, NIBAN1, NPC1, NRIP3, NSDHL, P3H2, POPDC3, PTHLH, PTK2B, RBMS1, RND3, S100P, SCPEP1, SEL1L3, SLC16A1, SLC7A11, SNAI2, SRGN, TMEM41B, TRIB1, TRIM2, TUBB2B, TXNRD1,
UPP1, VEGFA, WFDC1, WLS, WT1, YPEL5, ZNF91

Decreased expression (165):
ABCD3, ADIRF, AGR2, AKR7A2, ANXA9, ASF1B, ASPM, ATAD2, ATP6V0E2, AURKA, BDH1, BIRC5, BUB1, CCDC85B, CCNA2, CCNB2, CCND1, CDC25A, CDC25B, CDH1, CDK1, CDK4, CDKN2C, CDKN3, CENPA,
CENPF, CENPM, CENPS, CENPU, CEP15, CEP55, CHEK2, CHMP4A, CXCL12, DBF4, DEPDC1, DHFR, DLGAP5, DMAC2L, DPM3, DPYD, DTL, ECT2, EIF4B, EIF5A, EPS8, ERBB3, ESPL1, ESR1, F12,
FAM216A, FANCI, FBP1, FEN1, FOXM1, FXYD3, GALE, GATA3, GINS1, GINS2, GTF3A, GTSE1, H1-0, H1-10, H2AX, H2AZ1, H2AZ2, HLF, HMGB2, HMMR, HOXC6, IARS2, ICMT, IFRD2, KIF11,
KIF14, KIF15, KIF18B, KIF20A, KIF23, KIF2C, KIF4A, KRT15, LAGE3, LIG1, LMNB1, LSM6, LY6E, MAD2L1, MCM10, MCM5, MELK, MKI67, MLPH, MSRA, MTHFD1, MYB, MYBL2, NBN, NCAPG,
NCAPH, NDC80, NEK2, NET1, NFIB, NHP2, NIPSNAP2, NME4, NQO1, NR2F2, PAFAH1B3, PBK, PCLAF, PCNA, PLK1, PLK4, POLE2, POLR2L, PRC1, PRR7, PTGDS, PTTG1, RAB25, RACGAP1, RBM3,
RFC3, RFC5, RRM2, SELENOW, SERPINA3, SKIC8, SLC39A6, SNRPE, SOX4, SPC25, SPDEF, SPINT2, STMN1, SUMO3, SUV39H1, TACC3, TACSTD2, TBC1D9, TFF1, TFF3, TIMELESS, TK1, TMPO, TOP2A, TP53,
TPD52L1, TPX2, TRIP13, TRMT5, TSPAN4, TSPYL5, TST, TTK, TYMS, UBE2C, UBE2S, WEE1, XBP1, YWHAE, ZWINT

Gene set: BRD-K60230970_-666_MCF7_24.0_h_10.0_um
